Organism: Rattus norvegicus
Source: Enrichr library DrugMatrix
Set type: genes differentially expressed in rat or human cells and tissues after a compound
Resource: https://ntp.niehs.nih.gov/drugmatrix/

Up-regulated or higher (296):
Abat Acaa2 Acox1 Acsm2 Actr10 Acy1 Adh1c Adipor2 Adtrp Auh Agpat2 Ahcy Akr1c14 Alcam Amacr Ang Ankrd13c Anp32a Apcs Apoa2 Apoe As3mt Asgr1 Asic3 Tat
Atf3 Atp1b1 Atp5mc2 Atp5mc3 Atp5mf Atp6ap2 Atp6v1f Azgp1 Bcap31 Bkgd Bola1 Bola3 Bri3 Brk1 Btg2 C4bpa C5l1 Calm2 Camk1 Cd14 Cd302 Cd63 Cdo1 Cept1 Cfi
Chac1 Chchd3 Chpt1 Churc1 Ciao2b Cisd1 Clk4 Cmbl Cmpk1 Cnn3 Commd5 Commd6 Comt Cops2 Cops9 Cox5a Cox7b Cpb2 Cpeb4 Cstb Cth Ctsl Cyb5a Cycs Cyp2c6
Cyp2e1 Cyp3a18 Cyp3a23-3a1 Dapk1 Dcxr Decr1 Dhtkd1 Dnase1l3 Uox Dpyd Dstn Dus1l Ece1 Echdc2 Echs1 Eci3 Eif5 Emc10 Enc1 Ephx2 Erlin1 F5 Fbp1 Fbxo7 Fh
Fmc1 Fmo3 Fmo5 Ftcd Fth1 G0s2 G6pc1 Gchfr Gck Gls2 Glyatl2 Gnmt Gnpnat1 Golga7 Gpbp1 Gstm1 Gsta3 H1f0 Hacl1 Hadhb Havcr1 Hebp1 Helz2 Herpud1 Hexa Higd2a
Hikeshi HIST1H4B Hp Hprt1 Hrg Hsd17b10 Hsd17b6 Hspa8 Hspb8 Hspe1 Id2 Il1rap Ilk Insig2 Isca2 Jtb Jun Kctd6 Klf6 Pnp Kmo Krcc1 Lamp2 Lamtor2 Lcat
Lrp11 Lurap1l Macrod1 Mal2 Maob Mat1a Mat2b Mbl1 Mcee Mcrip2 Med21 Mfsd2a Mgst1 Mpc1 Mrpl28 Mst1 Mtarc2 Ndfip1 Ndufa3 Ndufb5 Ndufb8 Ndufs2 Nedd4 Nfe2l2 Cbfb
Nit2 Nlrp6 Npm1 Nr1h4 Nrbp2 Nudt16 Nupr1 Orm1 Os9 Ostf1 Otc Pah Pawr Pbld1 Pcca Pck1 Pdia4 Pdk4 Pef1 Pgam1 Pgcka1 Pgrmc1 Phb2 Plaat3 Plpbp
Plrg1 Pnpla2 Pnrc1 Pold4 Polr2f Polr2g Prdx2 Prodh1 Prodh2 Psmb7 Psmd5 Psme1 Qprt Rab11a Rab17 Rab29 Retreg1 Rfk RGD1309362 Rida Rnaset2 Rnf139 Rpl10 Rpl39 Rps17
Rps5 Rps7-ps20 Sat2 Sdcbp Sdhd Sds Selenbp1 Selenof Selenop Selenow Sephs2 Serpina10 Serpina11 Serpina3m Serpina3n Serpind1 Skap2 Slc10a1 Slc25a25 Slc25a30 Slc27a2 Slc38a2 Slc38a4 Smad5 Smim7
Snrnp25 Spp2 Stradb Suclg1 Sult1a1 SULT1C1 Sult2a1 Tbca Tbce Tcp1 Tfam Tfrc Timm10 Timm13 Timm23 Timm8a1 Tm4sf4 Tmem14c Tmem150a Tmem183a Tmem205 Tmem223 Tmem256 Tmem50a Tmt1a
Tram1 Tsku Txn1 Txndc12 Ube2b Ubl3 UGT1A6 Ugt2b15 Uqcrh Urod Use1 Usp3 Vdac3 Vmp1 Vrk3 Yrdc Zdhhc16 Zfand6 Zfp36 Zfp36l1

Down-regulated or lower (304):
A2m, Abcb11, Abcc6, Acaa1b, Acadl, Acadvl, Acly, Acss2, Adi1, Adora3, Adprs, Ak2, Akap17a, Akr1a1, Akr7a3, Alad, Alas2, Alb, Amfr, Amigo3, Anpep, Apoa1, Arap1, Arf4, Arg1,
Atp5f1a, Atp5f1d, Avpr1a, Baat, Bsg, Btf3, C13h1orf115, C18h18orf32, C1qa, C1qb, C1s, C3, C9, Ca3, Cavin3, Ccl6, Cd74, Cdc42, Cdip1, Cela1, Cideb, Clec4f, Cltc, Clu, Copb2,
Copz1, Cox19, Cp, Cpn1, Creg1, Creld2, Csad, Csrp1, Ctsh, Cxcl1, Cxcl12, Cxcl9, Cyp1a2, Cyp2a2, Cyp2c11, Cyp2c22, Cyp2f4, Cyp51, Cyp7a1, Ddc, Ddx1, Dgat2, Dhrs3, Dnpep, Dohh,
Ebpl, Echdc1, Eef1b2, Eef2, Eif2s1, Eif2s2, Eln, Ephx1, Erp29, Esd, Ethe1, F10, Fabp1, Fabp7, Fads1, Fads2, Fam162a, Fam32a, Fam98a, Fasn, Fetub, Fgb, Fkbp11, Flna, Fmo1,
Gadd45gip1, Gars1, Gbe1, Gc, Gckr, Gdi2, Gjb1, Gk, Glod5, Glul, Gmppa, Gnb1, Gspt1, Gsta2, Gstt3, Hadh, Hao2, Hbs1l, Hmga2, Hmgn1, Hsd17b2, HSD3B, Hspa5, Immt, Kcna2,
Kdelr1, Khk, Kynu, Lamtor1, Ldha, Ldhal1, Ldhd, Lhpp, Lman1, LOC100125365, LOC120101643, LOC366772, LOC685548, Lrp1, Ltbp4, Luc7l2, Lypla2, Manf, Map2k5, Mdh2, Me1, Med1, Mif, Mogs, Mpnd,
Mpst, Mrpl10, Mrpl16, Mrpl17, Mrps12, Mrps14, Mrps16, Mrps18a, Mrps24, Mrps35, Mrps9, Msmo1, Msrb1, Mtarc1, Mterf4, Mvd, Mvk, Myadm, Myh9, Napa, Naxd, Ncln, Ndufa5, Ndufaf8, Ninj1,
Nit1, Nlgn2, Nme2, Nr1h3, Nrep, Nsdhl, Osgin1, P4hb, Pabir1, Papss2, Pdia3, Pdk1, Pemt, Pfdn1, Pfkfb1, Pgap6, Phlda3, Pigr, Pklr, Plbd2, Plg, Pmvk, Pc, Pon1, Popdc2,
Ppa1, Ppdpf, Proc, Prph, Psma2, Psma4, Psmb10, Psmb3, Psmc2, Psmc4, Psmd2, Psmd3, Psmd4, Pts, Puf60, Pxmp2, Pyroxd2, Rad23b, Raly, Rarres2, Rbbp7, Rbp1, Rdh11, Retsat, RGD1561181,
RGD1563521, RGD1564906, RGD1565157, Rnf10, Rpl10a, Rpl23, Rpl29, Rpl6, Rps10, Rps11, Rps15, Rps20, Rps6, Rps8, Rrbp1, Rrp7a, S100a16, Scp2, Sdf2l1, Sdhb, Sec11a, Sec22b, Septin9, Serp1, Serpina3c,
Sf3b2, Shmt2, Sigmar1, Slc22a1, Slc22a18, Slc22a7, Slc39a4, Slc66a2, Snw1, Sod1, Son, Sparc, Spcs3, Srd5a1, Srsf5, Ssr2, Ssr3, St3gal6, Stac3, Stard10, Stmn1, Stt3b, Sult1e1, Swi5, Taldo1,
Tardbp, Tars1, Tgm2, Tmed10, Tmed9, Tmem135, Tmem176a, Tmem97, Tnfrsf9, Tpt1, Trap1, Trappc1, Tsc22d1, Tst, Ttc1, Ttc13, Tuba1b, Tubb4b, Tubb5, Upb1, Urah, Uso1, Usp5, Wdr18, Wdr83os,
Wfdc2, Yipf1, Yipf5, Ywhag

Set: Abamectin-10 mg/kg in Water-Rat-Liver-5d
